Organism: Rattus norvegicus
Source: Enrichr library DrugMatrix
Set type: genes differentially expressed in rat or human cells and tissues after a compound
Resource: https://ntp.niehs.nih.gov/drugmatrix/

Up-regulated or higher (316):
Skap2 Agxt2 Serp1 Ldhb Agrn Hypk Mtmr2 Il33 Pck1 Kifc1 Pttg1ip Ube2r2 Rap1gap Cib1 Cavin3 Rack1 Acaa1b Uba2 Snx5 Ppp1r14a Popdc2 Stard7 Tspan3 Spp1 Ndufaf8
Gstp1 Lypla2 Cyb5a Sec11a Atp1b3 Slc6a18 Rock2 Ube2z Anxa5 Tln2 Pllp Macir Cd53 Cxcl12 Cdc42 Emc3 Pcbp4 Septin4 Dab2ip Cux1-ps1 Rab29 Slc27a2 Umod Sf3b2 Arl1
Zfp330 Stx7 Cpt1a Tsen34 Tns1 Nme1 Slc30a9 Tacr1 Gpm6a Ddx27 Scnm1 Mat2b Kiaa1191 Sft2d2 Lamtor1 Fbxo9 S100a1 Adhfe1 Pkig Echs1 Snx14 Galm Hibadh Fh Fst
Calm3 Ankmy2 Atp5mc2 Rnf5 Tmlhe Cdk11bl1 Snx3 Slc6a8 Igfbp5 Adora3 Cert1 Rere Cnpy3 Sparc Plekhb2 Cdk19 Vamp2 Notch2 Rnf10 Snn Cyp2e1 Rasl10a Rnps1 Anp32a Slc7a12
Podxl Ceacam9 Atp5mc3 Arl2bp Timcc Ndufa3 Tmem50a Mrpl16 Ankrd46 Perp Rps8 Ube2f Bgn Mrfap1 C13h1orf115 Kdelr1 Rtl8a Eif4g2 Map2k1 Pyroxd2 Cryab Pggt1b Tmem176a Ppp2ca Snw1
Pabir1 Sptbn1 Kcna2 Psme1 Tmem134 Fmo1 Ndufb11 Cldn7 Tpm4 Wdr83os Kiaa0930 Mbd3 Rdh10 Lyplal1 Dusp7 Adh1c Sfr1 Cisd1 Tcea3 Mrps12 Swi5 Sap30bp Coa5 RGD1561181 Slc4a4
Amfr Zfand6 Pecr Ivns1abp Spon1 Wbp2 Larp4b Cd63 Ppp1r1a Plpp2 C10h1orf35 Anapc5 Rmnd5a Mllt6 Cyp51 Ldha Cmpk1 Dusp2 Psmg1 Btbd1 Wfdc2 Rbpms2 Armc10 Prpsap2 Cxxc5
Dcph1 S100b Sult1c2a Tomm22 Bkgd Hnrnpa1 Clcnka Gucy1b2 Abtb2 Srsf5 RT1-Da C1qbp Hmga2 Ctsl Akr7a3 Chmp5 Mrpl52 Gstt3 Akr1a1 Psat1 Lrpap1 Gabarap Pcbp1 Banf1 Anp32e
Pgap6 Hbs1l Adi1 Folr1 Adss2 Pgam1 Sumo3 L1cam Ctdsp1 Sert1 Gpha2 Ciapin1 Tff3 Higd1b Sdhb Ppp1r1b Fbxo7 Mbtps1 Camta2 Smagp Sec31a Zfyve21 Ppp2cb Golga7 Cggbp1
Pole4 Gclc Slc17a5 Acsm2 Ypel3 Ggh Maf Maf1 Hk1 Rpl23 Cyp4a8 Tpt1 Bri3 Sft2d1 Lad1 Alad Stmp1 Inpp5b Cnppd1 Npm1 Slc12a2 Zfp787 Wls Ptcd3 Clp1
Mgat1 Id3 Sypl1 Gnb1 Rufy1 Sostdc1 Rrp7a Aifm1 Hcfc1r1 Tcp1 Lgals3bp Thada Adam15 Gc Slc3a1 Nudt16l1 Mrps24 Manba Ube2j2 Chd7 Ezr Eef1b2 Palm2akap2 Mal2 Arhgdib
Rraga Hmgn1 Abhd14b Rbm8a Tmem256 Vps51 Cd74 Fundc1 Sod1 Smim14 Nipsnap1 Atp6ap2 Cpq Esd Ccdc47 Itm2c Pnp St3gal6 Gatm Col4a1 Psmd2 Stat3 Slc2a5 Cdh1 Mtmr7
Nit1 Ppp2r1b Rhoa Pbld1 Inmt Hnrnpk Mif Dst Tmt1a Ddc Mgat3 Prkra Atf6b Tmem147 Hpcal1 Atp6v1a

Down-regulated or lower (284):
Acaa2, Acadl, Acadvl, Acly, Acta2, Acy1, Ahcy, Akt1, Aldh6a1, Ankrd13c, Anpep, Anxa1, Apcs, Apoo, Aspa, Atp1b1, Atp2b1, Atp5f1a, Atp5f1c, Atp5f1d, Atp5mc1, Atp5mf, Atp5po, Atp6v0e2, Atrnl1,
Babam2, Bckdhb, Bola1, Bola3, Brox, Bsg, Btf3, Btg2, Cavin2, Cbs, Ccdc17, Ccn2, Cdhr5, Cebpd, Ces1c, Chchd3, Chordc1, Cltrn, Cmbl, Commd6, Comt, Cope, Cops2, Cops6, Cops9,
Cox7b, Cpeb4, Crat, Cryz, Cstb, Ctsh, Cubn, Cyb5b, Cycs, Dao, Dcxr, Defb1, Depp1, Dio1, Dnajc15, Dnpep, Dph3, Dpp7, Dram2, Dstn, Dus1l, Echdc2, Eef2, Egf, Eif4a1,
Eif4e, Eif5b-ps1, Enpep, Epcam, Ephx2, Espn, Fads1, Fahd2a, Fam20c, Fbln5, Fbp1, Flna, Fmc1, Fos, Fuca1, Fxyd2, G6pc1, Gal, Galnt11, Gamt, Gclm, Glod5, Glul, Gnpnat1, Gprc5c,
Gpx3, Grhpr, Grpel1, Gsta2, Gtf2b, Hao2, Hdip1, Herpud1, Hexa, Hspa5, Hspa8, Hspe1, Iah1, Ibsp, Idi1, Ifrd1, Ip6k1, Irf2bpl, Jun, Khk, Kif21a, Klf4, Klf6, Klf9, Klk1b3,
Lactb2, Lamp1, Lamp2, Ldhal1, LOC100125365, LOC103690178, LOC690109, Lrp2, Ltap1, Luc7l2, Lyz2, Macrod1, Mcrip2, Mdh2, Memo1, Mfn2, Mpc1, Mpst, Mrpl15, Mrpl18, Mrpl27, Mrpl53, Mrps23, Mrps33, Msrb1,
Mtarc2, Mxd4, Naxd, Ncoa1, Ndrg1, Ndufa5, Ndufb7, Ndufb8, Ndufs2, Ndufv2, Nedd4l, Nedd8, Nfe2l2, Nit2, Nlgn2, Nme2, Nomo1, Nptxr, Nt5e, Nubp1, Nudt7, Pcca, Pdcd2, Pdcd6ip, Pdia3,
Pfdn5, Pgcka1, Pgk1, Pitpnb, Pklr, Pnrc1, Polr2f, Pop5, Ppa1, Ppfibp1, Ppp1ca, Prdx2, Prodh2, Prph, Prxl2b, Psma5, Psmb3, Psmb4, Psmb7, Psmc2, Psph, Pts, Rab17, Rab5if, Ran,
Rangrf, Rbis, Ren, Retsat, RGD1564906, RGD1565157, Rida, Rmi1, Rnaset2, Rpl10, Rpl10a, Rpl32, Rpl39, Rpl6, Rps15, Rps17, Rps19, Rps20, Rps6, Rpsa, Rrbp1, Rtcb, S100a16, Samm50, Sar1b,
Sars1, Secisbp2l, Selenof, Selenop, Sephs2, Serf2, Slc16a1, Slc22a1, Slc22a18, Slc25a10, Slc25a25, Slc25a4, Slc38a2, Slc4a2, Slc7a7, Smad5, Son, Spop, Spp2, Stard10, Stt3b, Sult1a1, Suox, Tagln, Tbc1d10a,
Tbca, Tceal9, Tfam, Tfrc, Tgoln2, Thap4, Timm10, Timm13, Tln1, Tm9sf2, Tmed7, Tmem223, Tmem252, Tmem51, Tpcn1, Trak1, Trir, Tsc22d1, Tst, Tuba1b, Tubb4b, Txn1, UGT1A6, Upb1, Uqcc2,
Uqcrc2, Uqcrh, Vim, Vmp1, Vps29, Xylb, Zfp354a, Zfp36, Zfp36l1

Gene set: Sulfadiazine-1170 mg/kg in Water-Rat-Kidney-5d
